Gene set: CPC014 HA1E 6H-BRD-A80960055-10.0
Species: Homo sapiens
Database: Enrichr library LINCS L1000 Chem Pert
Set type: genes differentially expressed after treatment with a drug or compound
Resource: https://clue.io/

Up-regulated or higher (85):
SLC38A7, RFPL2, LRFN4, HTR5A, PODXL, HNRNPH2, NRXN2, ITGA2B, RGS5, PAGR1, COPZ1, GAS2, COPZ2, RREB1, MNAT1, ENDOU, SLC3A2, ZNF783, MICALL1, SERPINB13, GAPDH, HLF, HUS1, DLEC1, FN1,
BIN3, DYRK3, RPL18, LRP3, MAP2K2, NPEPL1, RIMS2, IL16, CCKBR, ZYX, CCHCR1, CALCRL, ZZEF1, NQO2, PLXNA1, SPPL2B, PLSCR2, ESR1, ZRSR2, NCR3, GUCY1B1, REEP4, DMAC2, ZNHIT3, ACAA2,
CCND2, TPI1, CORO1A, ENPP1, AFF1, ZNHIT6, ZNF10, TANK, ZNF821, MSX1, SLC29A1, ADAM17, PRX, GUCY1B2, ASMTL, HUNK, ZNF862, PKLR, KIF18B, ADCY1, APMAP, RPA1, NR4A2, ATP2C1, ZSCAN12,
SOX11, TCP11L1, TMEM230, ADRA1A, ZNF787, PLEKHH3, IDH1, MEIS3P1, HLA-DRA, GJB5

Down-regulated or lower (79):
- ACKR4 (atypical chemokine receptor 4)
- ACSF2 (acyl-CoA synthetase family member 2)
- ADAM28 (ADAM metallopeptidase domain 28)
- AFF3 (ALF transcription elongation factor 3)
- ALMS1 (ALMS1 centrosome and basal body associated protein)
- AMELX (amelogenin X-linked)
- AOC4P (amine oxidase copper containing 4, pseudogene)
- AQP1 (aquaporin 1 (Colton blood group))
- ARHGAP25 (Rho GTPase activating protein 25)
- ARID3B (AT-rich interaction domain 3B)
- ASAP3 (ArfGAP with SH3 domain, ankyrin repeat and PH domain 3)
- ASGR2 (asialoglycoprotein receptor 2)
- ASMT (acetylserotonin O-methyltransferase)
- ATXN7L1 (ataxin 7 like 1)
- BAIAP2 (BAR/IMD domain containing adaptor protein 2)
- BLK (BLK proto-oncogene, Src family tyrosine kinase)
- CACNB1 (calcium voltage-gated channel auxiliary subunit beta 1)
- CALM1 (calmodulin 1)
- CALML3 (calmodulin like 3)
- CBL (Cbl proto-oncogene)
- CCDC93 (CCC complex scaffolding subunit CCDC93)
- CD55 (CD55 molecule (Cromer blood group))
- CD6 (CD6 molecule)
- CDH8 (cadherin 8)
- CDHR1 (cadherin related family member 1)
- CEACAM1 (CEA cell adhesion molecule 1)
- CHD4 (chromodomain helicase DNA binding protein 4)
- CHD7 (chromodomain helicase DNA binding protein 7)
- COMP (cartilage oligomeric matrix protein)
- COPS8 (COP9 signalosome subunit 8)
- COX7A2 (cytochrome c oxidase subunit 7A2)
- CPS1 (carbamoyl-phosphate synthase 1)
- CPS1-IT1 (CPS1 intronic transcript 1)
- CRABP1 (cellular retinoic acid binding protein 1)
- CREM (cAMP responsive element modulator)
- CSH1 (chorionic somatomammotropin hormone 1)
- CTNND1 (catenin delta 1)
- CYP3A43 (cytochrome P450 family 3 subfamily A member 43)
- DAB1 (DAB adaptor protein 1)
- DCTN4 (dynactin subunit 4)
- DDR1 (discoidin domain receptor tyrosine kinase 1)
- DDR2 (discoidin domain receptor tyrosine kinase 2)
- DDX4 (DEAD-box helicase 4)
- DDX41 (DEAD-box helicase 41)
- DHRS12 (dehydrogenase/reductase 12)
- DRAM1 (DNA damage regulated autophagy modulator 1)
- EDEM2 (ER degradation enhancing alpha-mannosidase like protein 2)
- EDNRB (endothelin receptor type B)
- EGR1 (early growth response 1)
- EHD3 (EH domain containing 3)
- ELK1 (ETS transcription factor ELK1)
- ENO1 (enolase 1)
- ETV1 (ETS variant transcription factor 1)
- FAM107A (family with sequence similarity 107 member A)
- FOS (Fos proto-oncogene, AP-1 transcription factor subunit)
- FTSJ1 (FtsJ RNA 2'-O-methyltransferase 1)
- FXR1 (FMR1 autosomal homolog 1)
- GAR1 (GAR1 ribonucleoprotein)
- GBE1 (1,4-alpha-glucan branching enzyme 1)
- HCFC2 (host cell factor C2)
- HCK (HCK proto-oncogene, Src family tyrosine kinase)
- HEG1 (heart development protein with EGF like domains 1)
- IL1B (interleukin 1 beta)
- KDM3A (lysine demethylase 3A)
- KIR3DL1 (killer cell immunoglobulin like receptor, three Ig domains and long cytoplasmic tail 1)
- LINC01558 (long intergenic non-protein coding RNA 1558)
- MAMLD1 (mastermind like domain containing 1)
- PWP1 (PWP1 homolog, endonuclein)
- RAB21 (RAB21, member RAS oncogene family)
- REX1BD (required for excision 1-B domain containing)
- RHOV (ras homolog family member V)
- RSRP1 (arginine and serine rich protein 1)
- SKIC8 (SKI8 subunit of superkiller complex)
- SLC35A3 (solute carrier family 35 member A3)
- SMC4 (structural maintenance of chromosomes 4)
- TFDP1 (transcription factor Dp-1)
- TLCD3A (TLC domain containing 3A)
- USB1 (U6 snRNA biogenesis phosphodiesterase 1)
- VCP (valosin containing protein)
